KLF9 OE GBM1A HUMAN GSE62212 RNASEQ UP
Homo sapiens, ChEA3 benchmark signatures

Content: genes that go up after a single transcription factor is knocked out, knocked down or overexpressed (GEO study)

Genes (411):
ABCF1, ABCF2, ABHD2, ACSL4, ADAM9, ADAR, ADGRE5, AFAP1, AFF4, AHNAK, AHSA1, AKAP12, ALPK2, AMMECR1, AMOTL2, ANLN, ANXA1, ANXA2, ANXA5, AP1S2, APOL6, ARL4A, ASNS, ATF3, ATP13A3,
ATP5F1B, ATP6V1B2, B2M, BAZ1B, BCCIP, BIRC2, BST2, BUB1, CAPZA1, CAVIN1, CCDC47, CCL2, CCL5, CCN1, CCN2, CCND1, CCT3, CCT6A, CCT7, CCT8, CD164, CD44, CD47, CDC6, CDKN1A,
CDKN2C, CDV3, CEBPZ, CITED2, CLTA, CMPK2, CMTR1, CNBP, CNN3, CNOT1, COPA, COPB2, CORO1C, COX7B, CREB5, CSF1, CSNK1A1, CTSS, CXCL11, CYCS, DDX1, DDX18, DDX21, DDX24, DDX3X,
DDX5, DDX60, DDX60L, DENND5A, DICER1, DNAJA1, DNAJB11, DNMT1, DNTTIP2, DPH2, DTX3L, DYNC1H1, EEF1A1, EEF2, EGR1, EIF1, EIF1AX, EIF2S2, EIF2S3, EIF3B, EIF3C, EIF3M, EIF4A1, EIF4A2, EIF4A3,
EIF4G1, EIF4G2, EIF4H, EIF5, EIF5B, EIF6, ENC1, EPHA2, EPSTI1, ERRFI1, ETS1, EXOSC9, FARSA, FLNA, FLNC, FN1, FNDC3A, FOSL2, FSTL1, FTL, FTSJ3, GADD45A, GARS1, GBP1, GBP4,
GCH1, GHITM, GLS2, GNL2, GNL3, GPATCH4, GTF2F1, GTF3C1, GTPBP4, H3-3B, HARS1, HDAC9, HDGF, HERC5, HERC6, HEXB, HIP1R, HLA-A, HLA-B, HLA-C, HLA-E, HM13, HNRNPAB, HNRNPC, HNRNPK,
HNRNPU, HSP90AA1, HSP90AB1, HSPA5, HSPA8, HSPH1, IARS1, ICAM1, IFI16, IFI27, IFI35, IFI44, IFI44L, IFI6, IFIH1, IFIT1, IFIT2, IFIT3, IFIT5, IFITM1, IFITM3, IFNB1, IFNL1, IFRD1, IL6ST,
ILF2, IPO7, IRF1, ISG15, JTB, JUN, KARS1, KCNN4, KDM5C, KDM6A, KIF1B, KLF4, KLF6, KLF9, KPNA2, LAP3, LGALS3BP, LGMN, LIF, LIMA1, LMAN1, LMNA, LOXL4, LRPPRC, LRRC59,
LRRK1, LTV1, MACF1, MAP2K3, MARS1, MAT2A, MCAM, MCL1, MCM3, MID1, MKI67, MORF4L2, MRFAP1, MSN, MT-ATP6, MT-CO3, MT-CYB, MT-ND1, MT-ND2, MYD88, MYH9, MYL12A, NAPSA, NARS1, NAT10,
NAT8, NCAPD2, NCOA4, NEMP1, NEU1, NFKB1, NGFR, NOC2L, NOC3L, NOL6, NOLC1, NONO, NOP2, NOP58, NRDC, NUAK2, NUB1, NUCLEOLIN, NUDC, NUP98, NUSAP1, OAS1, OAS2, OAS3, OASL,
P4HB, PA2G4, PABPC1, PARP12, PARP14, PCNA, PDCD11, PDE4DIP, PEG3, PES1, PI4KB, PIP5K1A, PKM, PLEKHA4, PLK2, PLPP6, PLSCR1, PNN, PNPT1, PNRC2, POLR1B, POLR2A, PPA1, PPP1R15B, PPP2CA,
PPY, PRDX1, PRMT5, PRPF19, PRPS1, PRRC2C, PRSS23, PSMA2, PSMA3, PSMA4, PSMA5, PSMC4, PSMD2, PSMD4, PSME3, PTX3, RACK1, RANGAP1, RCAN1, RGS2, RIGI, RNF114, RNF213, RPL13A, RPL4,
RPLP0, RPN1, RPS5, RRM2, RSAD2, RSL1D1, S100A10, S100A2, SAMD9, SAMD9L, SAMHD1, SAR1A, SBDS, SCG2, SCRN1, SDC4, SEC22B, SEC61A1, SEC61G, SELENOT, SERBP1, SERP1, SERPINE1, SF3A1, SF3A3,
SF3B1, SFPQ, SLC16A1, SLC1A3, SLC25A21, SLC25A3, SLC25A44, SLC25A5, SLC39A7, SLC3A2, SLC71A1, SMARCA5, SMC4, SND1, SOD2, SON, SP100, SP110, SPAG9, SPARC, SPEN, SQSTM1, SRSF3, SSRP1, STAT1,
SUN1, SUPT5H, SURF4, TARS1, TASOR2, TENT5A, TFPI2, TFRC, THBS1, TIMP1, TMCO1, TMEM132A, TMEM47, TMTC1, TNFAIP2, TNFRSF10B, TNFRSF12A, TOMM40, TOP1, TPM1, TPP1, TPR, TPST2, TPX2, TRIM22,
TRIM25, TRIM5, TRIO, TRIP12, TSPAN3, TUBA1C, TXNRD1, UBC, UBE2D3, UBE2H, UBE4A, UBN2, UHMK1, USF1, USP18, VAMP7, VCL, VMP1, WARS1, WDR3, WDR43, WDR75, WLS, WTAP, XAF1,
XBP1P1, XRCC5, YARS1, YME1L1, ZBED5, ZC3HAV1, ZNF207, ZNF697, ZNFX1, ZWINT, ZYX
